# BRD-A72180425_2-[(chloroacetyl)(4-methoxyphenyl)amino]-N-(2-phenylethyl)-2-thien-2-ylacetamide_PC3_24.0_h_10.0_um

Organism: Homo sapiens
Source: Harmonizome dataset LINCS L1000 CMAP Signatures of Differentially Expressed Genes for Small Molecules
Set type: small molecule perturbation
Association: gene-small molecule associations by differential expression of gene following small molecule perturbation
Measurement: gene expression by L1000 assay

Increased expression (45):
HEY1, APOLD1, MUC2, IGKV4-1, UGDH, UPP1, FAM110B, GTPBP2, ZG16, DSG3, SLC26A3, BEX4, PLPP3, DOK5, SOD2, HSD11B2, CA2, F13A1, ATP6V1C1, GPM6B, CA4, MT1M, ZNF423, CEBPG, NEAT1,
ARG2, PCK1, VEGFA, ATF3, SERINC5, CLCA4, MS4A12, PCK2, DSC2, 1060P11.3, MICALL1, BMP7, AKR1B10, CBS, RRAGD, SCG5, PTN, SPINK1, DSP, AQP8

Decreased expression (81):
AGR2, AKAP7, ALDH1A3, ARHGEF3, ARL6IP5, ASPM, BIRC5, BST2, BUB1, CCNA2, CCNB2, CCNG1, CDC25B, CDK1, CDKN2A, CDKN2C, CDKN3, CENPE, CKAP2, CKS2, CRYZ, CTNNAL1, CTSH, CXCL6, DDB2,
DLGAP5, ERBB2, ESR1, EZH2, GAS1, HMMR, HOXC6, HPGD, HS3ST1, IGFBP6, IL1B, IRF8, KIF20A, KIF23, KIF2C, KPNA2, LAMA3, LGALS3BP, LOXL1, MAD2L1, MEIS1, MKI67, NDC80, NME4, NR2F1,
NR2F2, PBK, PCLAF, PLS1, POLE2, POLR2L, PRKCH, RAC2, RARRES1, RGS2, S100A4, SCP2, SEMA3A, SERPINE1, SERPINE2, SMAD3, SMC4, SORD, SOX4, TFF1, TGFBR2, TGM2, TM4SF1, TMEM47, TMEM97,
TOP2A, TSPAN13, TSPAN8, TUBB, VCAN, VRK1
